Organism: Homo sapiens
Source: Harmonizome dataset LINCS L1000 CMAP Signatures of Differentially Expressed Genes for Small Molecules
Set type: small molecule perturbation
Association: gene-small molecule associations by differential expression of gene following small molecule perturbation
Measurement: gene expression by L1000 assay

Increased expression (58):
- KCTD12 (potassium channel tetramerization domain containing 12)
- VEGFA (vascular endothelial growth factor A)
- FRY (FRY microtubule binding protein)
- CEBPB (CCAAT enhancer binding protein beta)
- FASTKD5 (FASTK mitochondrial RNA regulator 5)
- NIBAN1 (niban apoptosis regulator 1)
- GRB10 (growth factor receptor bound protein 10)
- ASNS (asparagine synthetase (glutamine-hydrolyzing))
- GAS6 (growth arrest specific 6)
- SLC7A11 (solute carrier family 7 member 11)
- MCUR1 (mitochondrial calcium uniporter regulator 1)
- CEBPG (CCAAT enhancer binding protein gamma)
- CBS (cystathionine beta-synthase)
- CD52 (CD52 molecule)
- TFRC (transferrin receptor)
- CASP1 (caspase 1)
- CHAC1 (ChaC glutathione specific gamma-glutamylcyclotransferase 1)
- THBS1 (thrombospondin 1)
- 1060P11.3
- DSP (desmoplakin)
- MAPKAPK5 (MAPK activated protein kinase 5)
- PSMD10 (proteasome 26S subunit, non-ATPase 10)
- SLC1A4 (solute carrier family 1 member 4)
- RGCC (regulator of cell cycle)
- LCN2 (lipocalin 2)
- BHLHE41 (basic helix-loop-helix family member e41)
- DDC (dopa decarboxylase)
- MMP9 (matrix metallopeptidase 9)
- ARL4C (ARF like GTPase 4C)
- JAG1 (jagged canonical Notch ligand 1)
- ANPEP (alanyl aminopeptidase, membrane)
- PLXNC1 (plexin C1)
- WT1 (WT1 transcription factor)
- PID1 (phosphotyrosine interaction domain containing 1)
- PSAT1 (phosphoserine aminotransferase 1)
- DDIT4 (DNA damage inducible transcript 4)
- PCCB (propionyl-CoA carboxylase subunit beta)
- CDKN1B (cyclin dependent kinase inhibitor 1B)
- MTHFD2 (methylenetetrahydrofolate dehydrogenase (NADP+ dependent) 2, methenyltetrahydrofolate cyclohydrolase)
- RNASE1 (ribonuclease A family member 1, pancreatic)
- LAPTM4B (lysosomal protein transmembrane 4 beta)
- EIF4EBP1 (eukaryotic translation initiation factor 4E binding protein 1)
- MT1E (metallothionein 1E)
- FILIP1L (filamin A interacting protein 1 like)
- PDGFC (platelet derived growth factor C)
- ADORA2B (adenosine A2b receptor)
- LYZ (lysozyme)
- ATF3 (activating transcription factor 3)
- SERPINA1 (serpin family A member 1)
- ASS1 (argininosuccinate synthase 1)
- S100A8 (S100 calcium binding protein A8)
- SLC2A3 (solute carrier family 2 member 3)
- TSC22D3 (TSC22 domain family member 3)
- CDC25B (cell division cycle 25B)
- SELENOP (selenoprotein P)
- CSTA (cystatin A)
- RNF128 (ring finger protein 128)
- SYNE3 (spectrin repeat containing nuclear envelope family member 3)

Decreased expression (56):
- ADH5 (alcohol dehydrogenase 5 (class III), chi polypeptide)
- AKR1B1 (aldo-keto reductase family 1 member B)
- ALCAM (activated leukocyte cell adhesion molecule)
- ALDH1A3 (aldehyde dehydrogenase 1 family member A3)
- ANKRD10 (ankyrin repeat domain 10)
- ATP2A3 (ATPase sarcoplasmic/endoplasmic reticulum Ca2+ transporting 3)
- BIN1 (bridging integrator 1)
- BSCL2 (BSCL2 lipid droplet biogenesis associated, seipin)
- C1R (complement C1r)
- CA12 (carbonic anhydrase 12)
- CADM1 (cell adhesion molecule 1)
- CDK2AP2 (cyclin dependent kinase 2 associated protein 2)
- CLIC3 (CLIC family member 3)
- COL4A2 (collagen type IV alpha 2 chain)
- DLD (dihydrolipoamide dehydrogenase)
- EDN3 (endothelin 3)
- FBLN1 (fibulin 1)
- FSTL1 (follistatin like 1)
- FXYD3 (FXYD domain containing ion transport regulator 3)
- GPD1L (glycerol-3-phosphate dehydrogenase 1 like)
- GSTP1 (glutathione S-transferase pi 1)
- HEY1 (hes related family bHLH transcription factor with YRPW motif 1)
- IRS1 (insulin receptor substrate 1)
- LDHB (lactate dehydrogenase B)
- LGALS3BP (galectin 3 binding protein)
- LIG1 (DNA ligase 1)
- LPCAT1 (lysophosphatidylcholine acyltransferase 1)
- LYPLA1 (lysophospholipase 1)
- MALL (mal, T cell differentiation protein like)
- MAN2B1 (mannosidase alpha class 2B member 1)
- MCM6 (minichromosome maintenance complex component 6)
- METRN (meteorin, glial cell differentiation regulator)
- MRPL19 (mitochondrial ribosomal protein L19)
- MTCL1 (microtubule crosslinking factor 1)
- MXRA7 (matrix remodeling associated 7)
- MYH10 (myosin heavy chain 10)
- NMT1 (N-myristoyltransferase 1)
- NUTF2 (nuclear transport factor 2)
- PAM (peptidylglycine alpha-amidating monooxygenase)
- PCDH9 (protocadherin 9)
- PIN1 (peptidylprolyl cis/trans isomerase, NIMA-interacting 1)
- PLA2G2A (phospholipase A2 group IIA)
- PLK2 (polo like kinase 2)
- POLD4 (DNA polymerase delta 4, accessory subunit)
- PPP3CA (protein phosphatase 3 catalytic subunit alpha)
- RARRES2 (retinoic acid receptor responder 2)
- RBP1 (retinol binding protein 1)
- RHOB (ras homolog family member B)
- SCRN1 (secernin 1)
- SMAD3 (SMAD family member 3)
- SORBS2 (sorbin and SH3 domain containing 2)
- SRSF6 (serine and arginine rich splicing factor 6)
- STC1 (stanniocalcin 1)
- TFPI2 (tissue factor pathway inhibitor 2)
- WIF1 (Wnt inhibitory factor 1)
- ZNF22 (zinc finger protein 22)

Set: BRD-A18917088_-666_NPC_24.0_h_10.0_um
